CPC009 HCC515 6H-BRD-K52800308-10.0
Homo sapiens, Enrichr library LINCS L1000 Chem Pert

Set type: genes differentially expressed after treatment with a drug or compound
Resource: https://clue.io/

Up-regulated or higher (49):
- CCR3 (C-C motif chemokine receptor 3)
- ATN1 (atrophin 1)
- GCAT (glycine C-acetyltransferase)
- BAZ1B (bromodomain adjacent to zinc finger domain 1B)
- AMDHD2 (amidohydrolase domain containing 2)
- BFSP2 (beaded filament structural protein 2)
- CDK10 (cyclin dependent kinase 10)
- CLEC16A (C-type lectin domain containing 16A)
- CAPRIN1 (cell cycle associated protein 1)
- POLD4 (DNA polymerase delta 4, accessory subunit)
- APOE (apolipoprotein E)
- PMPCA (peptidase, mitochondrial processing subunit alpha)
- GAA (alpha glucosidase)
- ST3GAL6 (ST3 beta-galactoside alpha-2,3-sialyltransferase 6)
- RC3H2 (ring finger and CCCH-type domains 2)
- B4GALT1 (beta-1,4-galactosyltransferase 1)
- PNLIPRP2 (pancreatic lipase related protein 2 (gene/pseudogene))
- CEP97 (centrosomal protein 97)
- CEP104 (centrosomal protein 104)
- CDC40 (cell division cycle 40)
- ARMCX6 (armadillo repeat containing X-linked 6)
- ERAP1 (endoplasmic reticulum aminopeptidase 1)
- CDK6 (cyclin dependent kinase 6)
- PTK2B (protein tyrosine kinase 2 beta)
- RARB (retinoic acid receptor beta)
- RB1 (RB transcriptional corepressor 1)
- PLK1 (polo like kinase 1)
- GUCY1B1 (guanylate cyclase 1 soluble subunit beta 1)
- GABRP (gamma-aminobutyric acid type A receptor subunit pi)
- CYP3A43 (cytochrome P450 family 3 subfamily A member 43)
- AQP1 (aquaporin 1 (Colton blood group))
- ITGB3 (integrin subunit beta 3)
- MVB12B (multivesicular body subunit 12B)
- NR2F6 (nuclear receptor subfamily 2 group F member 6)
- ELF5 (E74 like ETS transcription factor 5)
- SNHG20 (small nucleolar RNA host gene 20)
- GYS1 (glycogen synthase 1)
- CDK14 (cyclin dependent kinase 14)
- ECEL1 (endothelin converting enzyme like 1)
- ZNF862 (zinc finger protein 862)
- ALG12 (ALG12 alpha-1,6-mannosyltransferase)
- ZNF821 (zinc finger protein 821)
- ATG12 (autophagy related 12)
- JPT2 (Jupiter microtubule associated homolog 2)
- SYNGR3 (synaptogyrin 3)
- BABAM2 (BRISC and BRCA1 A complex member 2)
- IL15 (interleukin 15)
- CLDN7 (claudin 7)
- SMARCA4 (SWI/SNF related BAF chromatin remodeling complex subunit ATPase 4)

Down-regulated or lower (51):
- ADARB1 (adenosine deaminase RNA specific B1)
- APMAP (adipocyte plasma membrane associated protein)
- ARL2BP (ARF like GTPase 2 binding protein)
- ATP2B3 (ATPase plasma membrane Ca2+ transporting 3)
- ATP5MJ (ATP synthase membrane subunit j)
- BNIP3 (BCL2 interacting protein 3)
- BTF3P11 (basic transcription factor 3 pseudogene 11)
- CCNH (cyclin H)
- CDC14B (cell division cycle 14B)
- CTDP1 (CTD phosphatase 1)
- ENPP1 (ectonucleotide pyrophosphatase/phosphodiesterase 1)
- ERBIN (erbb2 interacting protein)
- EYA2 (EYA transcriptional coactivator and phosphatase 2)
- FZD1 (frizzled class receptor 1)
- GMFB (glia maturation factor beta)
- HLA-DRA (major histocompatibility complex, class II, DR alpha)
- HNRNPA3 (heterogeneous nuclear ribonucleoprotein A3)
- HSPG2 (heparan sulfate proteoglycan 2)
- IDH3G (isocitrate dehydrogenase (NAD(+)) 3 non-catalytic subunit gamma)
- IFNAR1 (interferon alpha and beta receptor subunit 1)
- IGFBP1 (insulin like growth factor binding protein 1)
- ISL1 (ISL LIM homeobox 1)
- ITCH (itchy E3 ubiquitin protein ligase)
- ITGB5 (integrin subunit beta 5)
- ITM2B (integral membrane protein 2B)
- ITPR1 (inositol 1,4,5-trisphosphate receptor type 1)
- JUN (Jun proto-oncogene, AP-1 transcription factor subunit)
- KLK8 (kallikrein related peptidase 8)
- LIMK1 (LIM domain kinase 1)
- LSM14A (LSM14A mRNA processing body assembly factor)
- MARS1 (methionyl-tRNA synthetase 1)
- MCTP1 (multiple C2 and transmembrane domain containing 1)
- MEAK7 (MTOR associated protein MEAK7)
- MFNG (MFNG O-fucosylpeptide 3-beta-N-acetylglucosaminyltransferase)
- NFKBIE (NFKB inhibitor epsilon)
- NHLRC2 (NHL repeat containing 2)
- NPM1 (nucleophosmin 1)
- NQO2 (N-ribosyldihydronicotinamide:quinone dehydrogenase 2)
- NR4A3 (nuclear receptor subfamily 4 group A member 3)
- NRP1 (neuropilin 1)
- PDE4DIP (phosphodiesterase 4D interacting protein)
- PHC1 (polyhomeotic homolog 1)
- PPFIBP2 (PPFIB scaffold protein 2)
- PPIA (peptidylprolyl isomerase A)
- PRAME (PRAME nuclear receptor transcriptional regulator)
- PRR14 (proline rich 14)
- TAPT1 (transmembrane anterior posterior transformation 1)
- TBC1D1 (TBC1 domain family member 1)
- TCF12 (transcription factor 12)
- TMEM230 (transmembrane protein 230)
- ZKSCAN5 (zinc finger with KRAB and SCAN domains 5)
